# drofenine-7129

Organism: Homo sapiens
Source: Harmonizome dataset CMAP Signatures of Differentially Expressed Genes for Small Molecules
Set type: small molecule perturbation
Association: gene-small molecule associations by differential expression of gene following small molecule perturbation
Measurement: gene expression by microarray

Increased expression (100):
- AIMP2 (aminoacyl tRNA synthetase complex interacting multifunctional protein 2)
- ALDH1B1 (aldehyde dehydrogenase 1 family member B1)
- ALDH4A1 (aldehyde dehydrogenase 4 family member A1)
- ANAPC5 (anaphase promoting complex subunit 5)
- APH1B (aph-1B gamma-secretase subunit)
- APP (amyloid beta precursor protein)
- ATXN7L1 (ataxin 7 like 1)
- B3GAT3 (beta-1,3-glucuronyltransferase 3)
- CCN1 (cellular communication network factor 1)
- CD79B (CD79b molecule)
- CDH1 (cadherin 1)
- COL5A1 (collagen type V alpha 1 chain)
- COQ6 (coenzyme Q6, monooxygenase)
- DENND2A (DENN domain containing 2A)
- DGCR8 (DGCR8 microprocessor complex subunit)
- DHCR7 (7-dehydrocholesterol reductase)
- DIPK1A (divergent protein kinase domain 1A)
- ECE1 (endothelin converting enzyme 1)
- EML3 (EMAP like 3)
- ENTPD1 (ectonucleoside triphosphate diphosphohydrolase 1)
- EPS8L1 (EPS8 signaling adaptor L1)
- ETAA1 (ETAA1 activator of ATR kinase)
- FADS3 (fatty acid desaturase 3)
- FBXW10B (F-box and WD repeat domain containing 10B)
- FGFR2 (fibroblast growth factor receptor 2)
- FST (follistatin)
- FYN (FYN proto-oncogene, Src family tyrosine kinase)
- GABARAPL1 (GABA type A receptor associated protein like 1)
- GPR176 (G protein-coupled receptor 176)
- GTF3C5 (general transcription factor IIIC subunit 5)
- H2AC14 (H2A clustered histone 14)
- IDH3G (isocitrate dehydrogenase (NAD(+)) 3 non-catalytic subunit gamma)
- IDS (iduronate 2-sulfatase)
- IQCK (IQ motif containing K)
- KDM4B (lysine demethylase 4B)
- KLF7 (KLF transcription factor 7)
- KMT5A (lysine methyltransferase 5A)
- KRT34 (keratin 34)
- LOC81691
- LPP (LIM domain containing preferred translocation partner in lipoma)
- LRRC41 (leucine rich repeat containing 41)
- LRRK1 (leucine rich repeat kinase 1)
- MAP3K20 (mitogen-activated protein kinase kinase kinase 20)
- MCL1 (MCL1 apoptosis regulator, BCL2 family member)
- MLH3 (mutL homolog 3)
- MRPS11 (mitochondrial ribosomal protein S11)
- MTSS2 (MTSS I-BAR domain containing 2)
- MUC1 (mucin 1, cell surface associated)
- MUC8 (mucin 8)
- MVK (mevalonate kinase)
- MYL6 (myosin light chain 6)
- MYO9A (myosin IXA)
- NCOA2 (nuclear receptor coactivator 2)
- NNMT (nicotinamide N-methyltransferase)
- NOLC1 (nucleolar and coiled-body phosphoprotein 1)
- NSUN5P2 (NSUN5 pseudogene 2)
- NUMA1 (nuclear mitotic apparatus protein 1)
- OSBPL3 (oxysterol binding protein like 3)
- PACS1 (phosphofurin acidic cluster sorting protein 1)
- PARP3 (poly(ADP-ribose) polymerase family member 3)
- PARVB (parvin beta)
- PDLIM7 (PDZ and LIM domain 7)
- PLEKHO1 (pleckstrin homology domain containing O1)
- PPP1R3C (protein phosphatase 1 regulatory subunit 3C)
- PPP5C (protein phosphatase 5 catalytic subunit)
- PRKRIP1 (PRKR interacting protein 1)
- PSIP1 (PC4 and SRSF1 interacting protein 1)
- PTPN21 (protein tyrosine phosphatase non-receptor type 21)
- PVR (PVR cell adhesion molecule)
- RAB31 (RAB31, member RAS oncogene family)
- RABEP1 (rabaptin, RAB GTPase binding effector protein 1)
- RANGAP1 (Ran GTPase activating protein 1)
- RGS10 (regulator of G protein signaling 10)
- RRN3P1 (RRN3 pseudogene 1)
- SBF1 (SET binding factor 1)
- SCAMP5 (secretory carrier membrane protein 5)
- SCG5 (secretogranin V)
- SH3BP5 (SH3 domain binding protein 5)
- SKIC8 (SKI8 subunit of superkiller complex)
- SLC25A16 (solute carrier family 25 member 16)
- SLC38A7 (solute carrier family 38 member 7)
- SLC48A1 (solute carrier family 48 member 1)
- SOBP (sine oculis binding protein homolog)
- SPAM1 (sperm adhesion molecule 1)
- SPOUT1 (SPOUT domain containing methyltransferase 1)
- STOML1 (stomatin like 1)
- STS (steroid sulfatase)
- SULT1A2 (sulfotransferase family 1A member 2)
- SYNJ2 (synaptojanin 2)
- TIMM10B (translocase of inner mitochondrial membrane 10B)
- TNFRSF25 (TNF receptor superfamily member 25)
- TSPAN1 (tetraspanin 1)
- TTC12 (tetratricopeptide repeat domain 12)
- TTC23 (tetratricopeptide repeat domain 23)
- UPF3A (UPF3A regulator of nonsense mediated mRNA decay)
- VWA8 (von Willebrand factor A domain containing 8)
- WNK1 (WNK lysine deficient protein kinase 1)
- ZFPL1 (zinc finger protein like 1)
- ZNF444 (zinc finger protein 444)
- ZNF529 (zinc finger protein 529)

Decreased expression (99):
FSD1, TBC1D10B, ST3GAL1, CEP170B, ASB13, SLC30A1, KPTN, SLC67A1, NINL, NABP2, NHLRC2, B3GNT2, PIGT, SLC25A28, URM1, KLHL12, LZTS3, CYP20A1, TOR4A, ANG, CBLL1, PHLPP1, SLC12A6, ANKRD36, KIF18A,
TAF5L, FARP1, ZNF551, KIAA0894, TUBA3C, APH1A, NADSYN1, HDAC5, REV1, PCSK7, LPAR6, SLC39A1, MAST3, MTMR14, NINJ1, SKA1, GAB2, STK25, ZFP69B, IFT81, ZMAT5, PDIA3, HDAC9, ELAVL2, C1orf35,
HLA-J, HIRA, TNFRSF1A, FDXR, BIRC3, DFFB, ZDHHC18, ANXA10, KIAA0232, PNRC1, DBR1, CYP27A1, TMEM254, STX1A, TSPAN12, FLRT3, RGP1, CHML, FGD1, XAB2, MAP9, GTF2A1, PTK7, DNAJC13, SPATA7,
CEP83, RECQL4, MON1B, KLC2, KCTD15, CEMIP2, TOPORS, DNAJC17, GID4, IPO8, RETREG3, NXPE3, DEAF1, MYO1E, APPL1, DNAJC3, IRF9, KLHL2, PGAP6, FAM131A, POLR1B, TENM4, ZNF408, ETV4
